Trp select mendelian members channel, PMC5586389 (Table1)
Homo sapiens, Enrichr library Table Mining of CRISPR Studies

Study: PMC5586389
Set type: hits from tables of published CRISPR screens

Genes (11):
- MCOLN1 (mucolipin TRP cation channel 1)
- PKD2 (polycystin 2, transient receptor potential cation channel)
- TRPA1 (transient receptor potential cation channel subfamily A member 1)
- TRPC3 (transient receptor potential cation channel subfamily C member 3)
- TRPC6 (transient receptor potential cation channel subfamily C member 6)
- TRPM1 (transient receptor potential cation channel subfamily M member 1)
- TRPM4 (transient receptor potential cation channel subfamily M member 4)
- TRPM6 (transient receptor potential cation channel subfamily M member 6)
- TRPM7 (transient receptor potential cation channel subfamily M member 7)
- TRPV3 (transient receptor potential cation channel subfamily V member 3)
- TRPV4 (transient receptor potential cation channel subfamily V member 4)
